Organism: Homo sapiens
Source: Enrichr library RNAseq Automatic GEO Signatures Human
Set type: genes differentially expressed between conditions of a GEO RNA-seq study

Up-regulated or higher (250):
ABHD5, AC243687.1, ACAT2, ADPRS, AIMP2, ALAS1, AP4B1, AP4E1, ARRDC3, ASAH2, ATF5, ATP6V0A2, BAG1, BLCAP, BMS1P1, BRCA2, BRMS1, BSN, BYSL, BZW2, C1orf198, C5orf22, C6orf62, CCDC86, CCNYL1,
CEP170P1, CFAP107, CHCHD7, CLCN6, CTB-60B18.10, CYB5D1, CYCS, CYP7B1, DCAF13, DDIAS, DDX10, DDX49, DDX5, DHCR7, DHDDS, DHX37, DNLZ, DOK3, DPH2, DPM1, DR1, DUS3L, DYNLL2, EAF1, EAPP,
EIF5, ELAC1, EMG1, ENO1P4, EPX, ERVK3-1, ESF1, ETV4, FAM204A, FARSB, FASTKD3, FBXO30, FEM1C, FERMT1, FERRY3, FGFR4, FLVCR1, GCH1, GDAP1, GEMIN5, GEN1, GLMN, GLRX3, GNL2, GNL3,
GNL3LP1, GOLGA1, GPATCH4, GPCPD1, GPHRA, GPR4, GRIN3A, GTF2H2C_2, GTPBP4, GTPBP6, HEATR1, HERC5, HJURP, HSD17B7, IBA57, IMPA1, INO80D, JPT1, KRT10, KYAT3, LANCL2, LDLR, LIAT1, LRR1, LSG1,
LSS, MARS2, MCM9, METTL1, MIGA1, MIPEP, MLYCD, MMAB, MRRF, MRTO4, MSTO1, MT-ATP6, MT-ATP8, MT-ND1, MT-ND2, MT-ND3, MT-ND5, MTFR2, MTIF2, MTND1P23, MTND2P28, MVD, MVK, NAT10, NBPF1,
NFX1, NLN, NOC3L, NOL10, NOL6, NOP16, NOP2, NOP56, NOP58, NPEPL1, NPTX2, NT5C3A, NUDT16, ORC5, PABPC4, PACRGL, PAK1IP1, PCYT2, PDPR, PER2, PES1, PI4K2B, PKNOX1, PMM2, PNO1,
PNPT1, POC5, POLR1F, POLR1G, POLR3D, POLR3F, PPRC1, PRMT3, PRMT5, PRR13, PRR34, PTENP1, PTRH2, PUM3, RAB21, RABEPK, RAMAC, RBM3, RCHY1, RFT1, RIMOC1, RIOK2, RP11-27I1.4, RP11-366M4.11, RP11-574K11.31,
RP11-777B9.5, RPL22L1, RPP40, RRP1, RRP12, RRP9, RUMY4, RYR3, S100A1, SEC61A2, SETD9, SLC35B1, SLIRP, SMYD5, SPATA31H1, SPRY3, SPRY4, SRSF7, SUPV3L1, TAF13, TAF1D, TARS3, TICRR, TIMM23B, TMEM121B,
TOX4, TRMT10A, TRMT13, TRMT6, TSEN2, TTC27, TTC32, U2AF1, UBIAD1, URB1, USP15, USP36, USP38, UTP15, UTP20, UTP25, UTP4, WASHC4, WDCP, WDR12, WDR46, WDR73, WDR75, XPA, ZKSCAN8,
ZNF10, ZNF202, ZNF26, ZNF280C, ZNF304, ZNF335, ZNF426, ZNF485, ZNF557, ZNF566, ZNF569, ZNF572, ZNF583, ZNF595, ZNF641, ZNF696, ZNF778, ZNF805, ZNF837, ZNF92, ZNG1A, ZNG1E, ZNG1F, ZNHIT6, ZSCAN25

Down-regulated or lower (250):
AARS1, ABCA3, ABCB4, ABHD8, ACTA2, ADAMTS2, ADAMTS7, ADGRA2, ADM2, APLP1, ARAP3, ARHGEF10, ARID3A, ARMCX2, ASAP2, ASIC1, ASNS, ASS1, ATF4, ATP2B3, BCORL1, BSPRY, BTG2, BTN3A2, C14orf132,
C1QL4, C1RL, CAMK2N1, CAVIN1, CBX2, CDC42BPG, CDK18, CDKN1A, CEBPB, CERCAM, CGN, CGNL1, CHAC1, CHD3, CHRD, CLIC5, CLIP3, CLMN, CMIP, CNOT12, COL21A1, COL4A4, COL4A5, COL6A1, COL6A2,
COLGALT2, CPT1A, CTDSP2, CUX2, CYP2S1, DBNDD1, DCHS1, DDIT4, DIRAS1, DNAJC22, DNM1, DPYSL5, DRAXIN, EEF1A2, EIF4B, EIF4EBP1, EPS8L2, FAM131C, FBXL16, FBXL19, FHAD1, FLT1, FOXN3, FOXO4, FREM2,
FYN, GALNT16, GDF7, GFRA1, GIPC3, GNAZ, GPR161, GPR176, GPX8, GRAMD4, GRB10, GRHL3, GRN, GUCY1B1, HDAC6, HIP1, HRK, ID2, IL4R, IRF6, IRX3, ITGA8, ITM2C, ITPR3, JAG2,
JAZF1, JDP2, JPH3, JUP, KCNC4, KCNH2, KCTD15, KIAA1217, KIAA1549L, KIF1A, KIRREL1, KNDC1, L3MBTL3, LAMB2, LARP6, LEPR, LIMCH1, LOC102724560, LRP1, LRP10, LRP2, LRP5, LRRC4B, LTBP4, MAGED4B,
MAN2B1, MAPT, MARCHF9, MARK4, MAST3, MCAM, MEIS3, MEX3A, MGAT3, MIR1199, MKX, MMP2, MPDZ, MPP2, MPPED2, MSI1, MTHFD2, MYADM, MYH14, MYOM2, NAV1, NEURL1B, NFATC4, NFIC, NHSL3,
NID2, NOG, NOL4L, NOTCH3, NPTX1, NRCAM, NRXN2, NTN4, NYNRIN, PALM, PAQR4, PCDH1, PCK2, PDE9A, PDZD4, PHGDH, PIANP, PITPNM1, PLEKHG2, PLXNB2, PNMA2, PROX1, PRSS35, PTK7, PTPN13,
RAB3D, RAB6B, RAC3, RARG, RASSF2, RASSF4, REEP2, RHBDL3, RIN2, RNF208, RP11-1275J23.3, RPS6KA1, RTN4RL1, RTN4RL2, SALL2, SAMD1, SARS1, SBK1, SCN4B, SCN9A, SDC1, SEMA3F, SEMA5B, SEMA6B, SEPTIN5,
SESN2, SFXN3, SGCE, SH3PXD2B, SHMT2, SLC6A9, SLC7A11, SMARCA1, SMARCC2, SNAP91, SNX33, SOX12, SPEG, SPTBN4, ST6GAL1, ST8SIA2, STC2, STON1, STX10, SYNE1, SYNGR1, SYT17, SYTL4, TCEAL3, TEAD2,
TLE2, TLE5, TMEM132E, TP53I11, TRERF1, TRIP10, TXLNB, TXNIP, UBE2QL1, UNC5B, USP28, VEGFB, VGLL4, VWA1, WIPF3, WNT6, YPEL3, ZBTB7B, ZHX2, ZNF204P, ZNF385A, ZNF423, ZNF467, ZNF514, ZNF521

Gene set: System-Wide Rna-Binding Uncovers Regulators GSE125182 1
Study: GSE125182
